Alprazolam-115 mg/kg in Corn Oil-Rat-Liver-1d
Rattus norvegicus, Enrichr library DrugMatrix

Set type: genes differentially expressed in rat or human cells and tissues after a compound
Resource: https://ntp.niehs.nih.gov/drugmatrix/

Up-regulated or higher (291):
Rpl23, Ctsl, Cpt1a, Akr7a3, Lamtor2, Sod1, Hrg, Acss2, RGD1564906, Mxd4, Atp5po, Rpl10, Cyp2e1, Stbd1, Mdh2, Skic8, Baat, C1qbp, Comt, Psma6, Acaa2, Mrpl42, Esd, Azgp1, Zfp260,
Ints13, Cept1, Bcap31, Stradb, Cox5a, Ttc19, Rps10, Jagn1, Cyp2c6, Kdelr2, Gadd45a, Diaph1, Tmed2, Tbca, Creld2, Ndufb10, Smim7, Vegfa, Psma2, Tgfbr1, Lamp1, Dram2, Rps6, Naxe, Stmp1,
Pcbp1, Hspa8, Sult2a1, Cmpk1, Adh4, Fth1, Rbis, Acsm2, Mpnd, Ubl3, Gstm1, Gsta3, Gdi2, Rpl32, Hmgcr, Adora3, Lypla1, Dynlt3, Nomo1, Tagln2, Ndufb11, Asgr1, Mat2b, Echdc2, Fndc3a, Xylb,
Yipf1, Mtarc1, Rsl1d1, Emc3, Ca3, Mrpl28, Rab5if, Retsat, Cnn3, Ces1c, Tsen34, Ugp2, Sypl1, Mrpl16, Hmgcs1, Mrps33, Park7, Churc1, Hsbp1, Pecr, Pah, Rab11a, Map2k5, Rdh16, Mpc1,
Cdh1, Gemin6, Nherf1, Chmp5, Pgrmc1, Prdx1, Tmem150a, Mbl1, Glod5, Rnf130, Nr0b2, Psmc2, Cltc, Msmo1, Selenop, Fahd2a, Pabir1, Sdhd, Mtss1, Eef2, Atp5f1c, Vps29, Rps15, Acadl, Uqcc2,
Gck, Akr1c14, Tmem205, Abcb6, Decr1, Slc37a4, Hprt1, Uba2, Rps17, Ndufa5, Serpina10, Raly, Tmem50a, UGT1A6, Trappc13, Rnf19a, RGD1565157, Hmga2, Irak1, Grpel1, Uox, Hypk, Abcb11, Smim14, Tsku,
Tacr1, Cycs, Gchfr, Aox1, Psme1, Cstb, Apoa1, Tmem256, Txn1, Dpyd, Ctsf, Cpq, Cisd3, Arl8b, Sar1b, Scp2, Glyatl2, Cxcl1, Atp5pb, Apoe, Ceacam1, Ivns1abp, Cth, Use1, Ephx1,
Pon2, Cyp3a18, Osgin1, Vmp1, Gsta2, Acox2, Khk, Nedd4l, Pgcka1, Jade1, Enpp3, Stt3b, Psma4, Tgoln2, Cox14, Echdc1, Timm23, Eif5, Usp33, Gjd2, Cyp51, Msrb1, Gnpnat1, Akr1d1, Eif2s2,
Psmb7, RGD1561181, Canx, Gpm6a, Pcca, Rdh11, Mrpl32, Atp6v1f, Manf, Mtarc2, Ap2m1, Sub1, Il6r, Spp2, Ftcd, Bri3, Dusp11, Atp6ap2, Enpep, Rnf5, Uqcrc2, Nlgn2, Naxd, SULT1C1, Psma5,
Bag3, Rps19, Rbp1, HIST1H4B, Marchf6, Fetub, Bnip3l, Popdc2, Nnt, Usp14, Il1rap, Rnf128, Vdac3, Hsd17b2, Cyp2a2, Osbpl9, Maob, Ugdh, Pop5, Adi1, Upb1, Hspa5, Tmem135, Mrpl41, Rpl39,
Calm2, Eef1b2, Ywhah, Cyb5a, Sc5d, Gjb1, Hadh, Rps20, Auh, Snx3, Apoc1, Nek7, Dstn, Tmed9, Mvd, Sdc2, Psme2, Pon1, Gclm, Sec23b, Ldhal1, Alad, Eif2s1, Ttn, Cyp3a23-3a1,
Idi1, Sod2, Pnpla2, Plbd2, Lamp2, Adtrp, Pigr, Gars1, Ggh, Isca2, Mrps23, Erlin1, Srsf11, Herpud1, Tpt1

Down-regulated or lower (309):
Ugt2b15, Tmem14c, Igfbp3, Mpdu1, Bckdhb, Urah, Acox1, Hebp1, Col18a1, Gc, Fasn, Pklr, Nsdhl, P4hb, Gabarap, Klkb1, Shmt2, Cyp2f4, Sigmar1, Haao, Sparc, Orm1, Serpina11, Slc38a3, Pemt,
Fgb, Hpn, Perp, Atp5mc3, Adamts1, Apcs, Nr1h4, Cd8b, Rpl6, Ppp1r3c, Fam98a, Stmn1, Gbe1, Kynu, Enpp2, Kcna2, Sumo3, Vps51, Ndufa3, Rida, Gne, Rarres2, Babam2, Alas2, Ephx2,
Sdf2l1, Thada, Lcat, Btg2, G0s2, Ehhadh, Ethe1, Crem, Amfr, HSD3B, C1s, Asic3, Coa5, Slc25a30, Rpl18, C1h11orf58, Peli1, Fbp1, Abca8a, Wbp2, Oas1k, Zfp36l1, Txnip, RT1-DMb, Bmal1,
Ppa1, Cdc42, Aspg, Atp5mc1, Papss1, Clpx, Etfb, Gldc, Gstt3, Tmed10, Hsd17b6, Insyn1, H1f0, Suclg1, Vkorc1, Serping1, Tmem97, Mrps16, Slc6a12, Itih4, Sec22b, Myd88, Pebp1, G6pc1, Hal,
Adh1c, Asgr2, Sqor, Adipor2, Coq9, Gckr, Nme2, Erp29, Vtn, Aadat, Dmgdh, Ran, Crot, Mtus1, Abhd14b, Pck1, Rps8, Gnmt, Nfe2l2, Psmd2, Tmem176a, Plau, Pigl, Mif, Pgk1,
Wbp11, Cavin3, Ybx3, As3mt, Lrp1, Vdac2, Serpini2, Insig2, Avpr1a, Cdo1, Hao2, Atp1b1, Plpp3, Pkig, Gnb1, Psmb3, Hadhb, Dapk1, Cd36, Sptbn1, Stac3, Sephs2, Tln2, Prph, Slc16a1,
Serp1, Pet100, Arhgef19, Furin, Mrps5, Cox7b, Ldha, Eef1g, Serpina3n, C4bpa, Acsl1, Gk, C3, Dpys, Id2, Prkd3, Bach1, Slco2b1, Ccl6, Serpina3c, Rpl35a, Dhrs3, Cyp2c22, Ca5a, Cyp2c11,
Fabp7, Hibadh, Agl, Cideb, Nipsnap1, Ddc, Fcna, Itih3, Scarb1, Mgst1, Tprg1l, Slc25a25, Faap24, C1qa, Nedd8, Sult1a1, Me1, Cd74, Ppif, Fabp1, Capn15, Uso1, Foxa1, Rpl29, Pgap6,
Napa, Cfi, Dio1, Tat, Nrep, Acly, Glul, Alb, Ebp, Acaa1b, Anapc2, Ctsh, Agpat2, C9, Ppdpf, Jun, Spon2, Rrp7a, Banf1, Mrps7, Pmpca, Pts, Grhpr, Ibsp, Cd302,
Fbxo9, Tsc22d1, Vamp4, Arf5, Csad, Cela1, Stard10, St3gal6, Fh, Lipc, Mgat3, Sts, Oaf, Akr1a1, Sdhb, Pnp, CES5, Ces1e, Copz1, Cops9, Dlc1, Prodh2, Cyp1a2, Pacsin3, Fmo1,
Proc, Copb2, Abi1, Wfdc2, Pgrmc2, Cisd1, Sds, Echs1, Slpi, Serpind1, Rab38, Micu2, Arg1, Ndufb8, Dnajc9, Apoa2, Slc22a1, Ghdc, A2m, Acta2, Cxcl12, Rdh7, Phb2, Katnbl1, Plg,
LOC685548, Cp, Tram1, Smpd1, Psmd6, Cpb2, Gucy1b2, Ubqln1, Abcc6, Mgat4b, Eci3, Pitpnb, F10, Hp, Mrfap1, Dars1, Pth2r, Serf2, Amacr, Hnrnpk, Apoa5, Rai14, LOC120101643, Pnrc1, RT1-Da,
Crat, Ube2z, Nr1h3, LOC302085, Nit1, Cox18, Ndufs7, Ei24, Hspe1
